SR 27897
Homo sapiens, Harmonizome dataset DeepCoverMOA Drug Mechanisms of Action

Link: https://pubchem.ncbi.nlm.nih.gov/compound/122077
Set type: drug perturbation
Association: gene-small molecule associations by differential expression of gene following small molecule perturbation
Measurement: protein expression by mass spectrometry

High expression (99):
- NEB (nebulin)
- LRIG3 (leucine rich repeats and immunoglobulin like domains 3)
- CBX7 (chromobox 7)
- FADS3 (fatty acid desaturase 3)
- HES1 (hes family bHLH transcription factor 1)
- LSM5 (LSM5 homolog, U6 small nuclear RNA and mRNA degradation associated)
- ZNF692 (zinc finger protein 692)
- FAM219A (family with sequence similarity 219 member A)
- COL6A3 (collagen type VI alpha 3 chain)
- LMLN (leishmanolysin like peptidase)
- TRMT2B (tRNA methyltransferase 2B)
- ARHGAP22 (Rho GTPase activating protein 22)
- RAB28 (RAB28, member RAS oncogene family)
- SDCCAG8 (SHH signaling and ciliogenesis regulator SDCCAG8)
- SET (SET nuclear proto-oncogene)
- TNXB (tenascin XB)
- CR2 (complement C3d receptor 2)
- HIF1A (hypoxia inducible factor 1 subunit alpha)
- IRF9 (interferon regulatory factor 9)
- AMD1 (adenosylmethionine decarboxylase 1)
- MYORG (myogenesis regulating glycosidase)
- SEMA4G (semaphorin 4G)
- DEPDC1B (DEP domain containing 1B)
- TMTC2 (transmembrane O-mannosyltransferase targeting cadherins 2)
- OTUB2 (OTU deubiquitinase, ubiquitin aldehyde binding 2)
- PLEKHG6 (pleckstrin homology and RhoGEF domain containing G6)
- SS18L1 (SS18L1 subunit of BAF chromatin remodeling complex)
- MAP3K11 (mitogen-activated protein kinase kinase kinase 11)
- ESAM (endothelial cell adhesion molecule)
- ZNF341 (zinc finger protein 341)
- ANO8 (anoctamin 8)
- TYRO3 (TYRO3 protein tyrosine kinase)
- SOX12 (SRY-box transcription factor 12)
- RBL2 (RB transcriptional corepressor like 2)
- NUDT18 (nudix hydrolase 18)
- SP4 (Sp4 transcription factor)
- SLC2A4RG (SLC2A4 regulator)
- RTN4R (reticulon 4 receptor)
- CRIM1 (cysteine rich transmembrane BMP regulator 1)
- CEP89 (centrosomal protein 89)
- FBXO31 (F-box protein 31)
- RHBDD2 (rhomboid domain containing 2)
- H3C15 (H3 clustered histone 15)
- GET1 (guided entry of tail-anchored proteins factor 1)
- SLC3A2 (solute carrier family 3 member 2)
- DMWD (DM1 locus, WD repeat containing)
- REV1 (REV1 DNA directed polymerase)
- PARPBP (PARP1 binding protein)
- MALSU1 (mitochondrial assembly of ribosomal large subunit 1)
- MSX1 (msh homeobox 1)
- ATL1 (atlastin GTPase 1)
- C19orf44 (chromosome 19 open reading frame 44)
- TRPT1 (tRNA phosphotransferase 1)
- SLC2A3 (solute carrier family 2 member 3)
- CA8 (carbonic anhydrase 8 (inactive))
- CDX2 (caudal type homeobox 2)
- NR2C1 (nuclear receptor subfamily 2 group C member 1)
- ARSK (arylsulfatase family member K)
- PCNX1 (pecanex 1)
- ZNF624 (zinc finger protein 624)
- RTN4RL2 (reticulon 4 receptor like 2)
- MRPS12 (mitochondrial ribosomal protein S12)
- NR2C2AP (nuclear receptor 2C2 associated protein)
- SMIM19 (small integral membrane protein 19)
- TSPAN5 (tetraspanin 5)
- CTNND2 (catenin delta 2)
- TMEM63C (transmembrane protein 63C)
- MMACHC (metabolism of cobalamin associated C)
- DTNB (dystrobrevin beta)
- ABCB1 (ATP binding cassette subfamily B member 1)
- CPA4 (carboxypeptidase A4)
- ARHGAP28 (Rho GTPase activating protein 28)
- ZBTB24 (zinc finger and BTB domain containing 24)
- DES (desmin)
- RNF145 (ring finger protein 145)
- ONECUT3 (one cut homeobox 3)
- CINP (cyclin dependent kinase 2 interacting protein)
- ZNF771 (zinc finger protein 771)
- CCDC91 (coiled-coil domain containing 91)
- TOMM40L (translocase of outer mitochondrial membrane 40 like)
- ZNRF1 (zinc and ring finger 1)
- GLA (galactosidase alpha)
- MDN1 (midasin AAA ATPase 1)
- HIPK2 (homeodomain interacting protein kinase 2)
- ARID3A (AT-rich interaction domain 3A)
- STARD7 (StAR related lipid transfer domain containing 7)
- NFYA (nuclear transcription factor Y subunit alpha)
- GRAMD2B (GRAM domain containing 2B)
- PDSS1 (decaprenyl diphosphate synthase subunit 1)
- RUSC2 (RUN and SH3 domain containing 2)
- SORBS1 (sorbin and SH3 domain containing 1)
- ATP11A (ATPase phospholipid transporting 11A)
- TOP1MT (DNA topoisomerase I mitochondrial)
- VMA22 (vacuolar ATPase assembly factor VMA22)
- CSNK1G2 (casein kinase 1 gamma 2)
- CABLES1 (Cdk5 and Abl enzyme substrate 1)
- RALGAPA1 (Ral GTPase activating protein catalytic subunit alpha 1)
- ACTB (actin beta)
- SH3RF2 (SH3 domain containing ring finger 2)

Low expression (98):
PIP, ZSWIM1, HSCB, TACSTD2, PARP3, SLC35A3, AASDH, TTLL4, F10, VAV1, DOCK11, SRD5A3, TSC22D2, BTBD3, TNNC2, CALM2, FTL, PICK1, MSANTD3, PMF1, SLC19A2, WDR19, B3GNT3, DOCK3, SLC6A8,
BMPR1B, HSBP1, WDR5B, ZSCAN25, BLOC1S4, GCH1, TUBAL3, FKBP2, IRF7, ELMO1, CCDC158, TNS1, TEN1, TRIB3, GTF3A, LDB1, FSD1L, DBI, NRIP1, FOSB, FBXO45, QPCTL, MXRA7, ZNF526, GAS2L1,
DUSP14, RNASE4, MOSPD3, TMEM59, ZNF714, UQCRH, RAPGEF2, ILRUN, ATF3, VWA5A, MCFD2, KIAA1586, SHC4, MYO15A, NDUFAB1, GMIP, CPEB3, ADIRF, ABHD2, NAGS, FRRS1, NUDT14, ATG4D, NHSL1, ABTB1,
MT-CO2, HNRNPC, PPIC, TCEA2, BDNF, TCAIM, TLCD4, RCAN3, BORCS5, ACVR1, POC1B, ABAT, BOD1, SCAP, SGSM1, LOXL2, ESYT2, GCSH, TTC17, SLC9A1, CHCHD4, NUCB2, BSDC1
